Set: Reshaping Suprachiasmatic Nutritional Challenge GSE157077 1
Species: Mus musculus
Database: Enrichr library RNAseq Automatic GEO Signatures Mouse
Study: GSE157077
Set type: genes differentially expressed between conditions of a GEO RNA-seq study

Up-regulated or higher (250):
Abhd17b, Mob4, Trim23, Zfp813-ps, Orc4, Gm3164, Cdv3, Gdf1, Nsa2, Tmem41b, Zfp120, Wdr77, Pmel, Gm11225, Ptma, Gm3194, Gm3005, Gm4034, Glmn, Rap2c, Gm6741, Eif5b, Eloc, Ccl21f, Amigo3,
Spin4, Nkap, Nadsyn1, Stx7, Gm15515, Cdcp1, Ppp1cb, Vma21, GM26602, Alg6, 4930431P19Rik, Erg28, Rbp3, Ankrd23, Paip1, Tmem263, Rnf11, Cfl2, Ltb4r2, Stard4, Zfp688, Gm6882, Rps27a-ps3, Cutal, Rbm3,
Thoc1, Cdc50a, Ccs, Rwdd4a, Gm10762, Ppig, Gm10232, Hypk, Zc2hc1a, Ap3s1, Nox1, Hmgb1, Sars2, Dus1l, Zfp943, 3110001I22RIK, Rbm11, Zfp979, Cnga2, Zfp938, Spocd1, Riok3, Nabp1, Bpifc, Slc25a46,
Fyttd1, Slc18a1, Tmed5, Macir, Ube2q2l, Acot4, Or10v5, Acot1, Desi2, Ankra2, Samtor, Rpp14, Rpl36a-ps3, Gm5786, Slbp, Gm4374, Osgepl1, Ccnc, Kdm4dl, Zfp160, L3hypdh, Gm5641, Tmem87a, Nudt10, Srsf7,
Pkd2l2, Srsf3, Tbc1d12, Eif3j1, Eif5, Yy2, Mzt1, Calhm4, Atp2c2, Capza2, Rnf138, Vamp7, Dek, Corin, Ppp4r2, Rhbdl1, Rnf149, Ube2g1, Pkia, Polr1f, Gm3239, Gm20422, Gm20683, Crh, Arfrp1,
Zranb2, Eif2s2, Ackr1, Fam133b, Anxa11, Kbtbd3, GM10702, Pclaf, Set, Bfsp2, Hccs, Naa50, Gnai1, Cip2a, Dck, Zfp944, Chaf1b, Smndc1, Rab5a, Aspdh, Hpdl, Btn1a1, Srsf1, Klhdc2, Styx-ps,
Fam98a, Mocs1, Marchf7, Klf13, Gca, 5730409E04Rik, Hsf2, Atxn7l3b, Zrsr2, Il12rb2, Nsun3, Zfp781b, Slc71a2, Btf3l4, Gnpnat1, Fam229a, Rab11a, Pdap1, 4930432E11Rik, Col18a1, A3galt2, Erhrt-ps, Srsf2, Tsr3, Gm10273,
Kctd9, Pbk, Sycp3, Idi1, Zranb1, GM28048, Strn3, Nxf3, Gclm, Gsdme, Ankrd49, Ddx47, Amz1, Ppp6c, Nudt11, Marcks, Catsper3, Cbx3, Tbxa2r, Khdc3, 3110009E18Rik, C1s2, Septin7, Zfand5, Tapt1,
Metap2, Nupr2, Tmco6, Neurl2, Eif3e, Ebf2, Tmem254, Zfp2, Rbm34, Wbp4, Hcrtr1, Btn2a2, Ssr3, Cnep1r1, Tmem132a, Mospd1, Hnrnpa2b1, Cirsr, Mindy3, Brcc3, Mterf1a, Hmgn5, Naa30, Ube2d3, Slc25a10,
Duxbl1, Haus2, Gtpbp6, Cyp3a11, Slc25a40, Rem1, Caap1, Tmed7, Ptp4a1, Trim43c, Ist1, Zdhhc2, Klhl14, Smim10l1, Phf11c, Arl6ip6, Gm28551, Anapc4, B4galnt2, Il17re, Ramac, Ccr10, Mrps5, Barhl2, Yaf2

Down-regulated or lower (250):
3110067C02Rik, 4930512M02Rik, A130051J06Rik, A4galt, Abca12, Abcb1a, Acan, Acer2, Acta2, Adam32, Adcy2, Adgrf5, Adgrl4, Adgrv1, Agbl2, Ahnak, Alk, Alox12, Angptl4, Aoc3, Apbb1ip, Armh4, Arpin, Atf3, B3gnt5,
Baiap2l1, Bcl6, Bmx, C4b, C5ar1, C7, Casp1, Ccn1, Ccr5, Cd48, Cd86, Cdh5, Cdk5rap2, Chad, Clec14a, Clic1, Cmklr1, Cnmd, Cpa5, Cpap, Cpt1a, Csf1r, Csf3r, Cspg4, Ctnna1,
Ctss, Ctsz, D130007C19Rik, Ddx59, Def6, Dnai4, Dock2, Dock8, Dph5, Dync1h1, Edar, Edn1, Efcc1, Eng, Esyt1, Fam193a, Fbln2, Fbln5, Fbxw10, Filip1l, Fkbp15, Flt1, Flvcr2, Fn1, Folr2,
Foxf2, Fyb1, Galnt15, Gbp3, Gcnt2, Ggta1, Gimap3, Gins3, Gm10163, GM20390, Gm2163, Gm2531, Gm26587, Gm28036, Gm29394, Gm4332, Gm5345, Gm5444, Gm5537, Gm6206, Gm6505, Gm7488, Gm7899, Gm9830, Gpnmb,
Gpr35, Gsdmd, Gvin2, Gvin3, H2-DMb1, Hacd4, Hba-a1, Hck, Helz2, Herc6, Hmgcs2, Hspg2, Hvcn1, Ifi44, Ifih1, Ifit3b, Igf2r, Ighd, Iqgap1, Irak4, Irf7, Irf8, Itgam, Itgb2, Itpr3,
Kdr, Kif2c, Lama2, Lamb2, Lamc1, Lrp1, Lrp5, Lrrk1, Lsp1, Ly86, Ly9, Lyn, Mest, Mpeg1, Ms4a6d, Msn, Myh11, Myh9, Myo10, Nmi, Naalad2, Naip2, Ncf1, Nckap1l, Ncstn,
Nfkb1, Nfkbie, Nlrc5, Nlrp2, Nmur2, Notch2, Ntn4, Numa1, Nup214, Oasl2, Oca2, Olfml3, P2rx3, Parp14, Parp4, Pcdhga4, Pcdhga6, Pcdhgb1, Pcdhgb6, Pcdhgb7, Pdgfrl, Pecam1, Peg12, Pik3ap1, Pik3cg,
Pitrm1, Pklr, Plau, Plaur, Plcg2, Pld4, Podxl, Ppp1ccb, Prelp, Prom2, Psme2b, Ptpn13, Ptprc, Tns1, Reln, Rassf4, Rnf213, Robo4, Rpl14-ps1, Rsad2, Runx1, Runx3, S100a8, Serpina3n, Siglece,
Slc37a2, Slc38a12, Slit2, Smg6, Snrnp200, Socs3, Sorbs1, Sorl1, Sp100, Sp110, Sptan1, Srfbp1, Stat1, Stat3, Sting1, Stom, Susd1, Svep1, Sycp1, Syne2, Tcf23, Tcim, Tgfbr2, Thbs1, Tie1,
Timp1, Tln1, Tlr6, Tmem176a, Tmem176b, Tmem204, Tnc, Tns2, Lcp1, Treml2, Tti1, Uba7, Ubr4, Upp2, Usp18, Vcl, Vmn2r30, Vwa5a, Vwa8, Wdr33, Wfikkn2, Zfp458, Zfp647, Zfp985, Znfx1
